CPC006 NCIH1836 6H-b675700.cdx-0.04
Homo sapiens, Enrichr library LINCS L1000 Chem Pert

Set type: genes differentially expressed after treatment with a drug or compound
Resource: https://clue.io/

Up-regulated or higher (93):
- ADAMTS2 (ADAM metallopeptidase with thrombospondin type 1 motif 2)
- ADCY2 (adenylate cyclase 2)
- ADD3 (adducin 3)
- ADH5 (alcohol dehydrogenase 5 (class III), chi polypeptide)
- AICDA (activation induced cytidine deaminase)
- AK2 (adenylate kinase 2)
- AKAP13 (A-kinase anchoring protein 13)
- AKAP9 (A-kinase anchoring protein 9)
- ALPG (alkaline phosphatase, germ cell)
- AMZ2 (archaelysin family metallopeptidase 2)
- ANGEL2 (angel homolog 2)
- ARHGAP28 (Rho GTPase activating protein 28)
- ARID4B (AT-rich interaction domain 4B)
- ASPN (asporin)
- ATN1 (atrophin 1)
- B4GALT1 (beta-1,4-galactosyltransferase 1)
- BMAL1 (basic helix-loop-helix ARNT like 1)
- C2 (complement C2)
- C5 (complement C5)
- CAPRIN1 (cell cycle associated protein 1)
- CASKIN2 (CASK interacting protein 2)
- CCDC25 (coiled-coil domain containing 25)
- CCL25 (C-C motif chemokine ligand 25)
- CCND1 (cyclin D1)
- CD163 (CD163 molecule)
- CD4 (CD4 molecule)
- CD6 (CD6 molecule)
- CDC5L (cell division cycle 5 like)
- CENPN (centromere protein N)
- CEP97 (centrosomal protein 97)
- CLN5 (CLN5 lysosomal BMP synthase)
- COPZ2 (coat protein complex I subunit zeta 2)
- COQ8A (coenzyme Q8A)
- CRTC1 (CREB regulated transcription coactivator 1)
- CTF1 (cardiotrophin 1)
- CYLD (CYLD lysine 63 deubiquitinase)
- DBH (dopamine beta-hydroxylase)
- DBI (diazepam binding inhibitor, acyl-CoA binding protein)
- DICER1 (dicer 1, ribonuclease III)
- DPF2 (double PHD fingers 2)
- DTNA (dystrobrevin alpha)
- EDA (ectodysplasin A)
- EI24 (EI24 autophagy associated transmembrane protein)
- ENTREP3 (endosomal transmembrane epsin interactor 3)
- ESR1 (estrogen receptor 1)
- EZH1 (enhancer of zeste 1 polycomb repressive complex 2 subunit)
- FAM13B (family with sequence similarity 13 member B)
- FAM234B (family with sequence similarity 234 member B)
- FKBP1A (FKBP prolyl isomerase 1A)
- FN1 (fibronectin 1)
- FZD2 (frizzled class receptor 2)
- GABRP (gamma-aminobutyric acid type A receptor subunit pi)
- GAPDH (glyceraldehyde-3-phosphate dehydrogenase)
- GLRX (glutaredoxin)
- GRIK1 (glutamate ionotropic receptor kainate type subunit 1)
- HAVCR1 (hepatitis A virus cellular receptor 1)
- HSP90B1 (heat shock protein 90 beta family member 1)
- IDH3A (isocitrate dehydrogenase (NAD(+)) 3 catalytic subunit alpha)
- IQGAP1 (IQ motif containing GTPase activating protein 1)
- ITGA2B (integrin subunit alpha 2b)
- JPT2 (Jupiter microtubule associated homolog 2)
- KATNA1 (katanin catalytic subunit A1)
- KCNJ12 (potassium inwardly rectifying channel subfamily J member 12)
- KLHL21 (kelch like family member 21)
- KRTAP9-9 (keratin associated protein 9-9)
- LAMP5 (lysosome associated membrane protein 5)
- LARP4 (La ribonucleoprotein 4)
- LHCGR (luteinizing hormone/choriogonadotropin receptor)
- LILRB3 (leukocyte immunoglobulin like receptor B3)
- LOXL1 (lysyl oxidase like 1)
- MELK (maternal embryonic leucine zipper kinase)
- MROH9 (maestro heat like repeat family member 9)
- MVB12B (multivesicular body subunit 12B)
- NR0B2 (nuclear receptor subfamily 0 group B member 2)
- NREP (neuronal regeneration related protein)
- ORC1 (origin recognition complex subunit 1)
- P2RY14 (purinergic receptor P2Y14)
- P2RY2 (purinergic receptor P2Y2)
- PHGDH (phosphoglycerate dehydrogenase)
- PKP3 (plakophilin 3)
- RBCK1 (RANBP2-type and C3HC4-type zinc finger containing 1)
- REX1BD (required for excision 1-B domain containing)
- RITA1 (RBPJ interacting and tubulin associated 1)
- SMC1A (structural maintenance of chromosomes 1A)
- STK25 (serine/threonine kinase 25)
- SYNGR3 (synaptogyrin 3)
- TWF2 (twinfilin actin binding protein 2)
- UBE2A (ubiquitin conjugating enzyme E2 A)
- ZNF586 (zinc finger protein 586)
- ZNF93 (zinc finger protein 93)
- ZNHIT1 (zinc finger HIT-type containing 1)
- ZP2 (zona pellucida glycoprotein 2)
- ZPBP (zona pellucida binding protein)

Down-regulated or lower (49):
CDKN1A, ASGR2, H2BC5, ZXDB, JMJD6, SLC26A1, DSC3, L1CAM, LDB1, LAMB4, CCDC22, IFT122, PROM1, HNRNPL, ADCK2, IL1R1, CRCT1, CBFA2T2, PVR, ACACA, NOL7, ARHGEF6, EXO5, DCAF11, AARS1,
TAF6, SOX11, CTSL, GPRASP3, IDUA, DAXX, KRT5, PPIE, CCDC81, TMT1A, ACSF2, MMP1, CACNA1A, PTPRC, BTBD3, NR2E3, ZXDC, HYOU1, MTMR8, GRB10, KAZALD1, OPRM1, RREB1, IGFBP2
